# CP-339818

Organism: Homo sapiens
Source: Enrichr library LINCS L1000 Chem Pert Consensus Sigs
Set type: genes differentially expressed after treatment with a drug or compound
Resource: https://maayanlab.cloud/sigcom-lincs/#/Download

Up-regulated or higher (243):
AASS, ABCA8, ABHD6, ACKR4, ADD3, ADGRG2, ADH1B, ADH1C, ADIRF, ADO, ADRA2A, AGTR1, AHNAK2, AKR1B10, ALDOB, APPBP2, ARHGEF10, ARHGEF2, ASNS, ASS1, ATF3, ATF4, BGN, C1R, CALB1,
CBS, CCN3, CDK19, CEBPB, CEP170, CFB, CFH, CHAC1, CHI3L2, CLEC3B, CLIC4, COL10A1, COL14A1, COL3A1, CP, CPS1, CPT1A, CRABP1, CSPG5, CTH, CTSB, CTSK, CXCL12, CXCL14, CXCL2,
CYB5R2, CYBA, DAAM2, DAXX, DCLK1, DCN, DCPH1, DDIT3, DDIT4, DMAC2L, DMTF1, DNAJA3, DNAJC12, DOCK9, DOK5, DRAM1, DUSP3, DUSP5, ECM1, ECM2, EHD3, EIF2S2, EIF4EBP1, EIF5A, ELK3,
ENPEP, EPB41L3, ERLIN2, ETNPPL, F2RL1, FBLN2, FBLN5, FGB, FGF13, FGFR1, FLOT1, FTH1, GDF15, GMDS, GNAI1, GPR137B, GPX1, GPX2, GRB10, GREM1, GRHPR, GSPT2, GULP1, GYS2, HMOX1,
HOMER1, HOXC6, HSD17B2, HSPA13, HSPA2, IER3, IFI27, IFITM1, IFNGR1, IFRD1, IGFBP1, IL1R1, INHBE, IRS2, ISG20, ITM2C, ITPR3, KCNE4, KCNS3, KHDRBS3, LGALS4, LMBRD1, LPAR1, LUM, LXN,
MACROD1, MBP, MCUR1, MME, MMP3, MMP7, MOCOS, MOXD1, MPDZ, MSN, MT1E, MT1F, MT1G, MT1H, MT1HL1, MT1M, MT1X, MTHFD2, MXI1, MYO1D, NEBL, NNMT, NPY1R, NPY5R, NTRK2,
PCCA, PCK2, PDE10A, PDLIM5, PHF20, PHGDH, PIM1, PLAAT3, PLEKHA5, PLIN2, PLPP2, PLPPR4, PMP2, PPA1, PPIC, PSAT1, PSD3, PTPN13, PTPRD, PURA, PWP1, PXDC1, PXDN, RAB13, RAB29,
RAP1GAP, RAPGEF5, RGS5, RIDA, RNASET2, SARAF, SASH1, SAV1, SCRG1, SEMA5A, SEMA6A, SERPINA3, SERPINA5, SHMT2, SLC1A1, SLC1A4, SLC25A15, SLC2A10, SLC30A1, SLC35G2, SLC38A1, SLC38A2, SLC39A14, SLC3A2, SLC43A3,
SLC7A1, SLC7A11, SLC7A5, SLCO1B3, SLCO4A1, SNAI2, SORD, SPINK1, SPON2, SQSTM1, SRD5A1, SSPN, STC2, TAC1, TCEA1, TCIM, TFPI, TGIF1, THBS2, TIPARP, TM4SF1, TM4SF4, TMEM176A, TMEM176B, TNFAIP6,
TNFRSF10B, TNFRSF11B, TRAF5, TRIB3, TRIM16, TSC22D1, TSC22D3, TSPAN8, UGT2B15, UGT2B28, UPP1, VAT1, VCAM1, WDTC1, XBP1, XPOT, ZBTB20, ZFC3H1

Down-regulated or lower (244):
ABAT, ACLY, ACSL3, ADA2, ADGRL2, AGR2, AKAP8, ALOX5AP, ANAPC15, ANPEP, ANXA3, APOBEC3G, AR, ARHGDIB, ARHGEF3, ATP5MG, ATP6V1D, B3GNT2, BIRC5, BPI, BRD4, BTG2, BTK, C2CD2, CA4,
CADM1, CAMK2N1, CAMP, CAPZB, CAV1, CAV2, CAVIN1, CCNA2, CCND2, CD14, CD48, CD84, CD9, CDC6, CEACAM1, CEACAM6, CKAP4, CKB, CLEC4A, CLEC7A, CNN3, COG7, COL18A1, COL4A5, COQ8A,
COTL1, CPM, CS, CSF2RB, CSGALNACT1, CST3, DCBLD2, DEPTOR, DGKZ, DHRS2, DIRAS3, DLST, DMXL2, DNAJC9, DOP1B, DUSP11, EED, EFNB2, EIF1AY, EIF4G1, ENC1, EPHA4, EPHX1, ERAP2, EXPH5,
FASN, FCGR2A, FCGR2C, FCN1, FGL2, FLNA, FLRT3, FRY, FUS, G6PD, GALC, GDE1, GIMAP5, GINS2, GOLM1, GPD1L, GPR65, GTF3C4, GYG1, GYS1, HIC2, HIRA, HK3, HLA-DQA1, ID1,
ID2, ID3, ID4, IDH2, IFT57, IGFBP2, IL18, IQGAP1, ITGA4, ITGAM, ITPR1, KCNMB1, KCTD12, KDM5D, KIF20A, KLF7, KRT18, KRT81, LCP2, LEF1, LGALS2, LIG1, LILRB4, LMNB1, LMO4,
LTF, LYRM2, MAD2L1, MCOLN1, MED6, MEIS2, MKI67, MLXIP, MMP12, MMP9, MNDA, MPPED2, MS4A3, MYB, MYO5A, NBPF10, NCAM1, NCAPD3, NCF2, NCF4, NDUFAB1, NFATC3, NFIC, NFKBIE, NME4,
NMT1, NR2F1, OTULINL, OXA1L, P2RY13, P2RY2, P3H2, PADI4, PAK1, PAK4, PARM1, PCOLCE2, PDAP1, PDGFC, PDLIM7, PDP1, PDPK1, PEA15, PHACTR4, PIAS1, PILRA, PIP5K1B, PKM, PLAGL2, PLBD1,
PLEKHA1, PLIN3, PNMA8A, PODXL, POLR2L, PPL, PPM1D, PRG2, PRMT1, PRSS23, PSMD3, PSTPIP1, PTGER4, RAB5C, RAD23B, RAD51AP1, RAD51C, RASA4, RASGRP1, RDX, RERE, RFC3, RGS2, ROGDI, RPS4Y1,
RRM2, RRS1, S100A6, S100A8, S100A9, SFRP1, SLC15A2, SLC25A14, SLC26A2, SLC37A4, SMAD7, SMTN, SMYD2, SNRPD2, SORT1, SPP1, SRRM1, SSBP2, ST3GAL5, STMN1, STXBP2, SVIL, TACSTD2, TARBP1, TENT5A,
TGFB1, TGFBR2, THBS1, TIAM1, TIGAR, TKTL1, TLE4, TLR1, TMEM131L, TNFRSF12A, TPM4, TREM1, TSPAN6, TUBA4A, UCHL1, UCP2, WDR7, XCL1, ZNF331
